# BF-49-KQ10_0.01uM

Organism: Homo sapiens
Source: Harmonizome dataset NIBR DRUG-seq U2OS MoA Box Gene Expression Profiles
Set type: drug perturbation
Association: gene-drug perturbation associations by differential expression of gene following drug perturbation
Measurement: gene expression by RNA-seq

Dose=0.01uM, (2S)-1-N-[5-(2-tert-butylpyrimidin-4-yl)-4-methyl-1,3-thiazol-2-yl]pyrrolidine-1,2-dicarboxamide, Selective PI3Kalpha inhibitor targeting PIK3CA (Novartis, 71682651)

Increased expression (9):
- BUD31 (BUD31 spliceosome associated protein)
- LTA (lymphotoxin alpha)
- UBC (ubiquitin C)
- BEST4 (bestrophin 4)
- RPL37A (ribosomal protein L37a)
- SLC6A3 (solute carrier family 6 member 3)
- NAIP (NLR family apoptosis inhibitory protein)
- FAU (FAU ubiquitin like and ribosomal protein S30 fusion)
- CAMKV (CaM kinase like vesicle associated)

Decreased expression (8):
- CISD1 (CDGSH iron sulfur domain 1)
- PSME4 (proteasome activator subunit 4)
- ANAPC11 (anaphase promoting complex subunit 11)
- AP4M1 (adaptor related protein complex 4 subunit mu 1)
- MSRB2 (methionine sulfoxide reductase B2)
- GPR75-ASB3 (GPR75-ASB3 readthrough)
- COX6A1 (cytochrome c oxidase subunit 6A1)
- WIPI2 (WD repeat domain, phosphoinositide interacting 2)

Link: https://pubchem.ncbi.nlm.nih.gov/compound/71682651
